# HOXB8

Organism: Homo sapiens
Source: Harmonizome dataset LINCS L1000 CMAP CRISPR Knockout Consensus Signatures
Set type: gene perturbation
Association: gene-gene associations by differential expression of gene A following perturbation of gene B
Measurement: gene expression by L1000 assay

homeobox B8. This gene is a member of the Antp homeobox family and encodes a nuclear protein with a homeobox DNA-binding domain. It is included in a cluster of homeobox B genes located on chromosome 17. The encoded protein functions as a sequence-specific transcription factor that is involved in development. Increased expression of this gene is associated with colorectal cancer. Mice that have had the murine ortholog of this gene knocked out exhibit an excessive pathologic grooming behavior. This behavior is similar to the behavior of humans suffering from the obsessive-compulsive spectrum disorder trichotillomania. [provided by RefSeq, Jul 2008] (NCBI Entrez Gene Database, 3218)

Increased expression (250):
ADO, PAN2, DEFB1, COL11A1, BHLHE41, TSPAN8, TNFAIP6, EGR2, SLC25A14, GCH1, SMCO4, DAXX, DLK1, CD55, SLC39A14, EXOSC4, NHS, SPON1, VCAN, RGCC, SH3BP4, CPE, AKAP12, BIK, GREM1,
HOXC6, GOLGA8A, TMEM45A, SHTN1, ANKRD28, LYPD1, CPVL, CD99, MT1F, SSBP2, LOX, CSRP2, TNFSF10, DCN, PTK2, ATG101, ASNS, MRPL40, SPATS2L, IL15, CYTH1, COL10A1, S100A10, GAS1, NAB1,
NPTX2, DCTN4, KLF10, COG7, LMCD1, LY96, PDZK1IP1, EGR3, SULF1, CHN2, DOCK4, CAVIN3, MAL, CSGALNACT1, RNF128, PELI2, HMGN3, SERPINA1, UCHL1, SERPINB1, GOLT1B, IMPA1, C1QTNF3, ARG2, NIBAN1,
ROBO1, LIMK2, FZD6, SOBP, CHN1, GSTM3, LRRC15, DPYSL3, NUDT4, CA2, ARID4A, CH25H, CHAC1, BAG2, TMEM100, COPS7A, RUNX1, ADM, CADM1, CXCL8, STC1, PDZD2, TMSB15A, EFNA1, DAZAP2,
MSMO1, USP18, AMDHD2, GPC4, LAGE3, NOX4, RBKS, RALB, TXNL4B, XPO7, SRRD, BEX3, GBP2, MMP3, RPS5, RADX, MYL6B, NCOA4, DRC9, SLC7A11, GCA, MYRF, LDLRAD4, ITGAV, EXOC5,
TCF12, MYO1C, IRF1, NKX3-1, DERL1, CGRRF1, ASPN, SAR1B, STAT1, ZNF652, PADI2, TKTL1, ABLIM1, PKIG, SERPINA5, MARCHF7, BEX4, PLCB1, SLC38A2, GIMAP6, MT1G, MAT2A, ATF4, INSIG2, MARCHF8,
PLAU, ECM2, IDH1, TMEM135, FMR1, NCAM1, APOA1, ADAMTS5, KDELR3, PEG10, CLDN10, ASXL2, SERPINA3, SLC1A1, SOX11, ISG20, MTMR2, SGCE, MAPKAPK5, AGT, TUG1, MOCOS, DNAJC12, GANAB, TXLNA,
RC3H2, PDIA5, F3, SERPINB6, ACKR3, PRKCH, ATP6V1E1, GFPT2, TCIM, ACTN2, FZD5, SLC30A1, ABHD4, DRG1, ARHGEF3, TCEAL9, GSTT1, CANX, ANOS1, CRIP2, LINC00623, ATAD2, ARCN1, YIPF5, MON2,
RRAGD, EVI2A, EPS8, TNFAIP3, PCSK6, CARHSP1, SLC35A3, VAMP5, PDGFC, SLC4A4, SGPP1, GRP, COL15A1, MST1, MTX2, SH3TC1, FOLR1, LRRN3, PBX3, MXRA7, THAP10, TMED2, MORC4, FHIT, LZTFL1,
CDC45, RWDD2A, TM4SF1, ASS1, MT2A, HNMT, FERRY3, CHPT1, GRAMD2B, ITPR1, TFDP2, HLA-B, SLC2A5, PPP2R3C, TRIP12, NME5, WNK1, ZCCHC14, CCDC6, ZEB1, ZNF395, SOX9, TAF9B, NDN, TDRD7

Decreased expression (250):
HSPB1, APOD, CCL19, CA12, MGLL, SRGN, HOPX, SPRED2, AGR2, ESR1, CCND2, BCHE, RAPSN, S100A8, HNRNPA0, SRC, NR2F2, CTSZ, TFPI2, PLIN2, MELK, RPS4Y1, SERPINB5, CSF2RB, LAMP5,
SCD5, MMP9, SCUBE2, ANXA1, IGFBP4, PTK2B, TLR4, RFTN1, RGS5, CDH1, PDLIM1, OLFM4, MBL2, MAP7, AZGP1, FBXO11, LDOC1, MS4A1, NFATC3, LAMB1, S100P, GPRC5A, KRT14, GAPDH, RND3,
PAX5, EIF1AY, VASP, FBN2, FSTL1, NAV2, CTSD, NR2F1, CTSH, IPO13, SCGB2A2, BAX, NAA15, SCGB1D2, BEX1, ITGA8, TYMS, PELI1, CXCL14, SMTN, PCP4, TIMP3, CD320, CEACAM1, RELN,
SPARCL1, YWHAB, ATP1A2, WSB1, ARHGDIB, COL6A3, MLPH, DSP, CST7, PTGDS, CDH17, FXYD5, SLC39A6, MGP, ADGRF5, LMNB1, SLC27A2, ANKRD11, MICAL1, CCL21, ZNF562, NOTCH1, ABCA8, SLIT2, ZFP36L1,
VPREB3, DDX21, CD8A, CRABP2, SLC29A1, TAF15, HLA-DQA1, PERP, ID1, HTRA1, BLNK, CD9, KCNMB1, CPM, BMP4, DAAM1, ZBTB38, CYP4B1, DNPH1, TGFB1I1, NME4, TACSTD2, GJA1, ADH1B, ABCA2,
SETBP1, TACC1, VAMP1, PPARG, EHD2, FLNC, LTF, SLC39A8, HCLS1, LCP1, PBX1, NDRG2, TP63, SFRP1, PIP, CYP1A2, CGA, KLF5, POU2AF1, DENND1B, NUDT9, KANK1, CLTA, PRG2, PDHX,
CLDN3, OPN3, GLOD4, COL4A6, SLCO1B3, LEFTY1, FTH1, TIMP1, ADAM9, ZNF423, TMC6, CD22, CPB1, SPRY2, VEGFA, TBC1D9, NRXN1, SEMA3F, NPEPL1, ADIRF, NEFH, TFF1, ACADVL, EREG, KRT20,
FGFBP1, ABCC10, H1-4, PON3, PLA1A, ENC1, PIK3C2B, GCLC, DNMT1, IGFBP6, PPP3R1, LAMC1, POLR2L, C4BPA, SWAP70, TCF7L1, SH3BGRL3, PAMR1, ALOX5AP, BCAR3, TRIM44, ADAMDEC1, RGS13, GATAD2A, IL33,
HERPUD1, PIK3R1, HOXB2, REX1BD, MPZL2, SPRY1, LY6E, COL17A1, RNASE1, EIF4G1, PDGFRB, CAV1, BRD4, COL4A5, TRAPPC6A, PCNA, PTCH1, NETO2, TRIP6, CELF2, CD19, RASL12, NKG7, AQP3, SAMSN1,
MAP7D1, SNPH, ADARB1, BCAT2, C7, RXRA, RARRES1, MFGE8, PEX6, ENG, A2M, MINK1, DSTN, KCND3, DUSP4, FZD2, JAG2, FHOD1, HOXA10, EXPH5, PFDN2, CAMP, MAOA, CCNF, ITGA3

Link: https://ncbi.nlm.nih.gov/gene/3218
